Gene list: Cisplatin-1.17 mg/kg in Saline-Rat-Kidney-5d
Species: Rattus norvegicus
Database: Enrichr library DrugMatrix
Set type: genes differentially expressed in rat or human cells and tissues after a compound
Resource: https://ntp.niehs.nih.gov/drugmatrix/

Up-regulated or higher (280):
Rpl10, Gstp1, Tmem50a, Manba, Rps19, Havcr1, Sorbs1, Ei24, Hmgn1, Shisa5, Rps11, Kctd1, Pdia3, Tpt1, Prps1, Ptcd3, Lgals3, Zfp36l1, Aadat, Acsl4, Jak3, Litaf, Cops4, Trap1, Tmem176a,
Wsb2, Tle2, Cdv3l1, Btg2, Stmn1, Tns1, Cxcl10, Akr7a3, Tmem43, Rpl12, Snrpel1, Cd63, Diaph1, Uhrf2, Ddi2, Ccng1, Rps6, Cd74, Tubb4b, Nupr1, Igfbp5, Pnp, Cxxc5, Spp1, Ube2b,
Ybx1, Rab11a, Wfdc2, Pgam1, Eif4a1, Plpp3, Sptlc1, Spsb1, Ezr, Gstt3, Cotl1, Akr1b15, Hao2, Npc2, Vdac2, Dis3l, Hnrnpm, Cops6, Sostdc1, Ctla2a, Prkci, Txnip, Emc10, Cebpd, St6galnac2,
Wbp1l, Clcnka, Cib1, Rpsa, Use1, Ppfibp1, Gpx2, Hk1, Afg3l2, Dab2ip, Agrn, Serpina3n, LOC494529, Tspan8, H1f0, Tnfrsf12a, Enc1, Inmt, Epcam, Rpl23, Tspan3, Mtmr11, Irf2bpl, Cdkn1a, Sod2,
Gpr21, Ankrd13c, Swi5, Chmp5, Gnb1, Ubl3, Depp1, Dcn, LOC685548, Sulf2, Psme1, Churc1, Rps15, Oplah, Cr1l, Nid2, Mxd4, Adss2, Rin2, Tmem252, Srrm2, Cdk19, Itm2c, Pnpla2, Hbs1l,
Slc34a2, Tcp1, Nr1h4, Calm2, Dnajc8, Dst, Wdr1, Prelid1, Tceal9, Anxa5, Nfe2l2, Eif5, Hspa4, Psmb3, Dnpep, Gars1, Sdcbp, Stat3, Atp1b1, Nedd4, Carhsp1, Cx3cl1, Skap2, Clu, Dlc1,
Cp, Cryab, Gdf15, Hnrnpk, Btbd2, Plau, Tbca, Rheb, Slc31a2, Eef1g, Pacc1, Bsg, Prp2, Tgoln2, Nsmaf, Rab17, Calm3, Myh9, Minpp1, Amfr, Tmt1a, Rpl10a, Adprs, Wls, Vegfa,
Cdhr5, Zeb1, Ldha, Rps20, Ndrg1, Dync1i2, Arl1, Gem, Folr1, Tagln2, Rpl21, Nrbp2, Umod, Adamts1, Sypl1, Ip6k1, Ivns1abp, Slc25a25, Tsc22d4, Gda, RT1-Da, Snn, Map4k3, Pcbp1, Etnk1,
Isyna1, Emc3, Akap17a, Wbp2, Vps25, Uqcrh, Dpagt1, Trak1, Ctnnal1, Cyb561, Septin4, Cldn3, Secisbp2l, Ammecr1l, L1cam, Mpnd, Kank1, Immt, Snw1, Ephx1, Ndufa5, Ppfia4, Cmtr1, Eif3g, Per1,
Gadd45a, Srsf5, Ldhal1, Rnpep, Rbbp7, Itprid2, Csrp1, Plpp2, Plk2, Pck1, Cpt1a, RGD1561181, Sf3b2, Psme2, Atp6v1a, Vmp1, Cyp2e1, Acaa1b, Ifrd1, Esd, Pnrc1, Tsku, Smtnl2, Glul, Tmed9,
Ipmk, Mal2, Zfp36, Phlda3, Ctsl, Gstm1, Gsta3, Rack1, Pttg1ip, Ibsp, Cdh1, Epb41l5, Usp14, Sod1, Tubb5, Acaa2, Ankmy2, Lcn2, Pts, Sdhb, Rpl6, Sumo3, Tmem150a, Mgmt, Ece1, Trim2,
Tsc22d1, Odc1, Ostf1, Rpl39

Down-regulated or lower (320):
Abhd14a, Abhd14b, Acadm, Acadvl, Acat1, Acox1, Acsl3, Acsm2, Acss2, Acy1, Adora3, Agtrap, Agxt2, Ahcy, Ak3, Ak4, Akr1b1, Alas2, Aldh6a1, Amacr, Ankrd37, Anp32a, Anpep, Anxa1, Apcs,
Apoe, Apoo, Araf, Aspa, Atp5f1a, Atp5f1c, Atp5f1d, Atp5mc1, Atp5mf, Atp5pb, Atp5po, Atp6v0b, Atp6v0e2, Atp6v1h, Baat, Babam2, Bckdhb, Bdh2, Bkgd, Bmp4, Bola3, Bri3, C18h18orf32, Calb1, Calml4,
Canx, Cd302, Cdip1, Cdo1, Cela1, Ces1c, Cfl1, Chchd3, Chd1l, Chpt1, Chst10, Ciao2a, Ciapin1, Cisd3, Clp1, Cltrn, Clybl, Cmbl, Cmpk1, Cndp1, Cnn3, Coa5, Cox14, Cox5a, Cpq,
Crat, Crtap, Cryz, Csad, Ctdsp1, Cth, Cul3, Cux1-ps1, Cxcl12, Cycs, Dcxr, Ddc, Dgkg, Dhtkd1, Dio1, Dlat, Dmgdh, Dnajc15, Dpp4, Dpp7, Dpyd, Dpys, Dram2, Dus1l, Echs1,
Eci3, Egf, Eif2s2, Emc2, Enpep, Eps8, Ermp1, Espn, Fah, Fahd1, Fbp1, Fh, Fhl1, Fmo3, Fn3k, Fth1, Fuom, G0s2, Galm, Galnt11, Gamt, Gatm, Gc, Gclc, Gclm,
Gdi2, Ggh, Ghdc, Glod5, Gng13, Gpm6a, Grpel1, Gsta2, Gucy1b2, Haao, Hacl1, Hadhb, Hibadh, Hmga2, Hmgb1, Hnmt, Hnrnpa1, Hoga1, Hrg, Hsbp1, Hspa5, Hspa8, Hspe1, Iah1, Idh3g,
Igsf11, Inhbe, Jade1, Katnbl1, Kcna2, Kctd6, Kgd4, Khk, Kiaa1191, Kifc1, Kmt2b, Kmt5a, Krt7, Lactb2, Lage3, Lamp1, Lamp2, Larp4b, Ldhb, Lhpp, LOC103690178, Lrp2, Lrpap1, Lypla1, Macrod1,
Manf, Me1, Mgat3, Mgp, Micos10, Mif, Mmp2, Mpc1, Mpp1, Mpst, Mrpl15, Mrpl28, Mrpl9, Mrps14, Mrps16, Mrps23, Mrps5, Msmo1, Msrb1, Mtarc2, Mtch2, Nat8f3, Ncbp1, Ndufb8, Ndufs7,
Nherf1, Nit1, Nit2, Nlrp6, Nme2, Nptxr, Nr0b2, Nrep, Ntmt1, Nudt4, Osgin1, P4hb, Pabir1, Pbld1, Pcca, Pccb, Pcsk7, Pdzk1ip1, Pecr, Pfdn1, Pfdn5, Pgap6, Pgk1, Pgrmc1, Phpt1,
Pip4k2c, Plekhb2, Pole4, Popdc2, Ppp1cc, Ppp2ca, Prodh2, Prpf6, Prph, Prss8, Prxl2b, Psma1, Psmb7, Psph, PTHR1, Pyroxd2, Rab29, Rab5if, Ran, Rangrf, Rbp1, Rdh16, Retsat, RGD1564906, RGD1565889,
Rhoa, Rida, Rmnd5a, Rpl29, Rps17, Rps3a, Rps8, Rrp7a, Rtl8a, S100a1, Sar1b, Sat2, Sc5d, Sccpdh, Scn4a, Scnm1, Scoc, Sdc2, Selenof, Selenop, Sephs2, Serf2, Serp1, Sert1, Sfrp2,
Shmt2, Slc16a1, Slc17a5, Slc22a2, Slc22a5, Slc25a10, Slc25a3, Slc25a30, Slc25a45, Slc27a2, Slc2a5, Slc37a4, Slc3a1, Slc3a2, Slc4a4, Slc6a8, Slc7a12, Slc7a7, Slco1a1, Smco4, Snx3, Snx6, Spp2, Stmp1, Suclg1,
Tacr1, Tff3, Tfrc, Thada, Thnsl2, Timm23, Tln2, Tmbim6, Tmed2, Tmed7, Tmem126a, Tmem256, Tmlhe, Tst, Ttyh3, Txndc15, Upb1, Vps29, Vps51, Wdfy1
